GPR158 knockdown 96h A549
Homo sapiens, Enrichr library L1000 Kinase and GPCR Perturbations

Set type: genes differentially expressed after knockdown, knockout, mutation or overexpression of the named gene
Resource: https://clue.io/

Up-regulated or higher (300):
CSRP3, MAGIX, TEX15, TJP3, TLL1, PPP4R2, SENP7, PCDHGA11, PIGV, IVD, TNFRSF4, CSRP1, SLC28A2, SLC16A10, KIF24, CYP2J2, ZNF343, FAABTP, ZNF674, GP5, ZNF223, C14orf93, RPA4, SCAPER, DRICH1,
VENTXP1, OR2W1, NOS2, RAD51, GPR65, ACSL6, SPICE1, GPR135, ANKRD36BP2, GLRA1, HOXA2, LDHAL6B, EIF3M, HFE, RPL9, CASQ1, RUNX1T1, TEX41, AFAP1, SPATA31F2P, BBS9, ADAM23, NVL, FAM224A, GLRX,
ITGB1, MSH4, TSPAN2, GADD45GIP1, MUM1, PAX1, QTRT1, ZNF394, WNT2B, FRMPD1, ATG12, MYO7B, TBX1, SYCE1L, LOC100505960, DCAF13, RPS17, EDDM3A, CFAP74, FBXO4, CYSLTR1, QTMAN, VHL, PCSK2, ATP1B4,
SLC25A31, FUT2, SCAI, IQCH, TIGD6, RAVER2, ATP5F1D, TXNRD1, MYH15, GIT2, CYP20A1, PDE4C, HEXA-AS1, CZIB, CNNM1, BTN2A3P, SP140L, ID2B, SUGP2, RFXAP, N4BP2L2-IT2, PODNL1, ERC1, DMC1, CARF,
MRPS18C, HOXA5, TAS2R14, CFAP68, RPL7, SERPINB3, NMBR, ZNF471, FAM149B1, SEZ6L, ACOXL, MFSD11, MAP6D1, ARHGEF15, TRIM10, NFATC1, SDAD1, ZFYVE21, RIT2, INVS, IMPG1, ANKRD34C, CLBA1, SLC6A5, LOC729799,
ACKR4, XYLB, GH2, CENPQ, MCF2L2, NOTCH3, RIOK2, TBC1D30, ESM1, GDNF, ZNF355P, FCGR1A, LOC100127886, MSH3, NYNRIN, COPS8, H3C11, SNX16, ZNF614, MASP2, OR2F2, OR2J2, CD28, RFX3, PTTG2,
THAP9, EDA, METTL22, RNF185, NPAP1, BPESC1, TBX5, DNAJC28, PCDH11Y, ARHGAP44, TMA7, LHCGR, AP4E1, GRM7, FERRY3, FAM168A, GUCY2D, DESI1, CCDC121, IFNA16, LOC51145, FAM106A, IL5RA, IFNA5, RBMXL2,
RXRB, STEAP4, CMKLR2, PCDHB17P, SPO11, NME6, TRIM27, BTC, COXFA4L2, LINC00837, PEX5, TNFRSF11A, OR6A2, NECAP1, GLRA3, DOP1A, MROH9, ZNF606, AGBL3, PCDH11X, AKIRIN2-AS1, HERC4, ZC3H3, CLCA3P, NANS,
VENTX, GCM2, HNRNPA3P1, MCF2, CHRNB4, FAM135A, TMEM254, RPS3A, SLC4A10, VPS8, ZNF839, CRYBA1, STXBP6, UTS2, SMIM2, GPALPP1, PUF60, CCDC144A, PRPH2, ZNF780B, CHRNB3, IFNA10, PRKAG2, PTPRJ, GSC2,
RALGDS, C8orf44, MGC4859, TAS2R9, SPTLC3, SKI, PDE6C, RARS2, LILRP2, MAPK13, SIGLEC6, MLNR, RPS14, RAB9BP1, TAS2R8, PGF, PPARGC1A, HEATR6, ZKSCAN7, PRO2012, MTRF1L, KRT35, LAMA2, PCNA, MYH1,
CNR2, FOXD3, PTH, ASIP, BBS7, ADRA1B, PCBD1, RASGRP2, MGC13053, UCP2, TNFRSF1A, ZNF221, DOP1B, PSG11, DELE1, NPHP1, CFHR2, KNL1, RPL13, TRMT44, SERPINH1, MOGAT2, TIMM17A, HESX1, MC5R,
RPL21, ZSCAN26, PRO2964, EID1, CYLC1, LIN7B, GH1, TAF11, UBE2I, CRYBB2P1, BMP8B, CATR1, LOC1720, PAWR, MAGEB4, CA14, ZNF205-AS1, FAM13C, BTF3P11, NCOA2, TDRD3, PKD2L2, ZNF81, COX7C, NAG18

Down-regulated or lower (300):
ABCA7, ACADS, ACAN, ACP6, ADAM10, ADAM20, AFF2, AGPS, AGRN, AHCYL1, AKAP5, AMBRA1, AMELY, AMIGO2, ANKRD12, ANP32A, ANXA2P3, ARFGAP2, ARNT, ARRB1, ASAP3, ASPHD1, ATAD3A, ATG4B, ATOSB,
ATP13A3, ATP1B1, B3GNT4, BARX2, BAZ1B, BCAS4, BCCIP, BCL2L10, BLVRA, BORCS6, BPNT2, C11orf16, C11ORF48, C2orf72, C3orf52, CACFD1, CACNG1, CACNG5, CADM4, CARD10, CAVIN1, CAVIN3, CDCA8, CDK5R2, CDK7,
CDR2L, CHAD, CHST12, CHST3, CKAP5, CLDN11, CLTA, CLTB, CNGB3, COL18A1, COX6A1, CRIM1, CRX, CRY2, CRYGC, CSNK1G2, CTCF, CWF19L1, CXCR3, DAZAP1, DCAF11, DKKL1, DNA2, DOCK1, DUOX1,
DUS2, ECT2, EEF1A1, EFNA5, EIF3K, EIF4ENIF1, ELAPOR1, EPHA1, ERBB3, ESPL1, EWSR1, EYA3, FAM110D, FAM186A, FAM53B, FBXO21, FOXM1, FPR3, FSTL4, FURIN, FUT5, FZR1, GALNT2, GAP43, GDF15,
GEM, GFRA3, GINS3, GJB3, GLB1L, GLP1R, GLRX3, GNAI1, GOLGA2P5, GOT2, GP2, GP9, GPN2, GPR107, GPX1, GSK3A, GTF3C2, HABP4, HDGF, HIVEP3, HMGN5, HMOX2, HNF1B, HNRNPU, HNRNPUL2,
HOXB3, HS3ST1, HTR1D, HTR7P1, IDS, IFT56, IGFALS, IGHD, IHH, IK, IKZF5, INPP5E, IRAK1, IRF7, ITGA10, ITGB4, KAT8, KCNC3, KDM4A, KIAA0040, KIF1C, KLHDC2, KLK13, KRI1, KRT76,
LEMD3, LILRA2, LMO1, LOC100507284, LOC254896, LOC81691, LPCAT4, LRCH4, LRP1, LRRC19, MADD, MAGEH1, MALL, MAMLD1, MAP1LC3C, MAPRE3, MARCHF7, MCM3, MCTS1, MED27, MEPCE, MEST, MIS12, MKLN1, MLEC,
MOSPD3, MRC2, MRPS14, MTHFR, MUC8, MYO7A, MYT1, NABP2, NDUFA8, NEDD9, NIN, NIT1, NNT, NPC1L1, NPHS1, NPR2, NPR3, NPTXR, NUFIP1, NUP160, ONECUT2, OR10C1, OR1G1, ORMDL2, PARPBP,
PDCL, PDE6G, PHF7, PHTF1, PKD2L1, PKLR, PKMYT1, PKNOX2, PLA2G1B, POLB, POLR2L, PPP1R2, PPY, PRKCA, PRPF19, PSD4, PSMA4, PSMC3IP, PSPN, PTH1R, RCE1, RIPOR1, RNF121, RNF126, RNF8,
RPS18, RPS24, RXYLT1, SCN1B, SEC24D, SESN1, SH3TC2, SH3YL1, SHBG, SIPA1L3, SLC22A2, SLC25A40, SLC35C1, SLC5A5, SLC6A13, SLC7A1, SLC8B1, SMAD6, SMARCC2, SMG6, SNX7, SOCS3, SPEF1, SPEN, SPG7,
SPINK1, SRC, SSTR1, STK11, STK24, STXBP3, SYNJ2, TACC1, TAGLN2, TBC1D13, TBC1D29P, TBL1XR1, TBL2, TCP11L1, TENT4A, TIMM10, TMCO1, TMEM106B, TMEM131L, TMEM187, TMEM209, TNFAIP1, TNK1, TNK2, TOP2A,
TOP3A, TPM2, TPP1, TPRA1, TRAK2, TRIB3, TRIP13, TSPAN32, TTC23, TTK, TUBA3D, TUBA8, TUBG1, TXN2, TYMS, UBA7, UFSP2, ULBP1, USP11, UTRN, VWA7, WDR4, WDR55, WNT10B, ZNF507
